Organism: Homo sapiens
Source: Harmonizome dataset Carcinogenome Chemical Perturbation Carcinogenicity Signatures
Set type: small molecule perturbation
Association: gene-small molecule perturbation associations by differential expression of gene following small molecule perturbation
Measurement: gene expression by L1000 assay

Increased expression (49):
CNRIP1, NANOS3, AGR2, SNAP25, SLC37A4, CCP110, AXIN1, OLFML2B, TIAM1, ACAA1, SOX2, DHRS2, RLIM, PABPC3, WIF1, AGTPBP1, OGDHL, TMED3, ACTA2, CHUK, NEFM, NIP7, APPL1, AGPAT5, PMP2,
GOLPH3, CTSZ, SIGIRR, COQ8A, POU3F2, CALB1, ELOVL2, ALDH9A1, TPD52L2, SLC35D2, SDHAF1, PCYOX1, BATF3, ABHD2, RAI1, CCNO, CCL13, COL9A3, DPEP1, CDC42SE1, TRIM9, JPT1, PLIN3, C1GALT1

Decreased expression (85):
S100A8, DNAJA3, SGK1, YME1L1, TRAPPC3, VDAC1, COPS7A, TENT4A, SLC7A5, MGRN1, SLC7A2, ERV3-1-ZNF117, MSN, TUBA4A, CDK14, ATAD5, ZC3H12A, PLA2G7, CCT5, STEEP1, ANO2, PRR14L, FANCG, PPWD1, ZNF514,
ARNT2, STEAP4, PAM16, MAVS, MRPS15, CUL1, FOXF1, CD55, SH2D4A, SHOX, RTL8A, ZBTB7C, LIPF, ZNF500, LMO7, CORO2A, SUPV3L1, PLEK, DUOX2, METTL22, OSER1, NR2C2, PKD2L2, FFAR2, DCAF1,
POM121, AMMECR1, HCFC1R1, MBOAT2, GPRC5C, CDK11A, LOXL2, RAD54L, RNF146, KCMF1, ZHX2, CBLIF, GSTCD, SCAF4, IL11RA, FOXF2, DIP2C, FAIM, TAF7L, CMC4, EPB41L5, PEF1, PRH1-TAS2R14, MAP3K20, OR1D4,
CDH8, KCNE2, KLRF1, COL8A2, FPR2, HLA-DOB, MOGS, HSPB3, UBE2D3, DNAL4

Gene set: CRCGN017_MCF10A.WT.HP_24H:J19
4-acetylaminobiphenyl 100.52 um perturbation at 24 h in MCF10A.WT.HP (Carcinogenome)
